Gene list: Phloretin
Species: Homo sapiens
Database: Enrichr library LINCS L1000 Chem Pert Consensus Sigs
Set type: genes differentially expressed after treatment with a drug or compound
Resource: https://maayanlab.cloud/sigcom-lincs/#/Download

Up-regulated or higher (240):
ZNF22 EPCAM ZFAND1 CNIH3 ANO1 PSPH ID2 NFATC3 ACOT7 GTF2H4 CLDN7 HSPD1 FABP5 MICAL2 OXA1L AHNAK KLF6 MAGT1 S100A14 CCN2 SLC38A1 ESD KLF4 AGPS TDP1
TFF3 BANF1 PLAU GMDS TOM1L1 SUCLG2 TFDP1 RMND1 SHMT2 ACTA2 HNRNPF MYO1B NAP1L1 NOLC1 TMED10 PHGDH ADH5 YWHAQ TXNIP ME2 ISLR PRNP VDAC1 SST SLC1A4
NBPF10 PRMT5 PLGRKT RPRD1A NPY1R SET RAMP1 EVA1B HADH CRIP2 TRIB3 EEF1D SLC4A4 GPR37 CXCL12 RCN2 EIF5A MTHFD2 ANKRD11 ELAVL1 EIF2S3 SERPINA3 PCDH9 FAM120A PABPC4
ARHGEF40 CXADR LMO4 CBS SCP2 LRRFIP1 CTTN MRPL42 UCP2 FZD6 GNAI1 NNT CPE DALRD3 XPOT SMAD1 EGR2 AMDHD2 ARHGEF2 PGR PDGFRA FJX1 HSP90B1 RAD23B CLNS1A
CLDN3 PRSS12 GPM6B TSC22D3 NFKBIA PER2 MOCOS GOT1 CA2 SERPINB4 P4HB SNAI2 IMPDH2 FOXG1 MYLK PALLD PAWR NUCKS1 CIT ESR1 CEBPG ASNS FABP7 EXOC5 NIPSNAP1
BHLHE41 RBM3 CCNB1IP1 ASCL1 SDF2L1 SIGMAR1 GPM6A RIDA NPM1 MYCBP SERPINA5 ASPN ABHD11 PNKP NUBPL JAM2 ADD3 ITPR3 CCDC85B HAUS4 PBK NCK2 PLAT COL3A1 MOXD1
GSTT1 PDIA4 COL15A1 GADD45A GREB1 PTPRN2 TFF1 TNC PDAP1 RFC2 NR2F2 CANX RHOA MRPS18B MMP3 XBP1 TPBG ID1 NMD3 BDH1 NPM3 ANP32B PMP2 PEBP1 ALDH5A1
DDIT4 PRMT1 IL1A UBE2E3 SDHAF3 GMPR2 PCK2 ADO INHBE SRSF1 RAP1GDS1 EIF4EBP1 CLEC11A KRT7 GLUD2 TMEM50B ECI2 AREG PSMC3 ERLIN2 PSAT1 PDIA6 HSD17B8 RFC5 SPON1
RBP1 CSNK1A1 RBBP4 CIRBP NDC1 MRPS16 SPARCL1 IGFBP2 TMEM230 MBOAT7 RNASET2 F3 THBS2 ESRP1 HNRNPC TBL1XR1 NUTF2 ELOVL2 ALDH6A1 HNRNPA1 DNAJC10 RGCC ARPP19 SRSF10 CHAC1
HOMER1 MEX3C HERPUD1 MT1E TSPAN1 CAPRIN1 CRK APEX1 DUS4L FKBP5 RSL24D1 NUCB2 LUM METRN POSTN

Down-regulated or lower (247):
BAG3 GRWD1 PMM2 ADA TFEC STK26 HBP1 DLK1 PDXDC1 TRAK2 SQSTM1 MX1 JUP TUBB2A REEP1 HSPB8 PPL PLBD1 SLC29A1 ERBB2 OAS1 ZNF586 CASD1 KEAP1 TARP
GPX3 DUSP3 COBLL1 FAM8A1 RNMT JCHAIN TMEM127 KRT15 TRIB1 MMP7 MGAM EPB41L3 CTSH SKAP2 CASP3 ST6GAL1 LGALS8 PLIN2 LMO3 LPAR6 FDPS HSPA8 HMOX1 MEIS2 BTG2
GMPR KRT14 NUP50 PIP PPP2R1B RAB11FIP2 VAMP1 S100A8 POLR1D JMJD6 PTGS2 NMI MFGE8 TXLNA MSRB1 KLHL9 F13A1 ADRB2 MTCH1 LCN2 NELL2 NEFH ABCF1 HSPA2 PRKCA
TBC1D4 LHFPL2 SC5D PMP22 GPRC5A SYNM C2CD2 TGFBR3 GCH1 RGS16 COQ8A LPIN1 IFI44L NDRG1 CCN5 GPRC5B PLAAT3 OSTM1 AQP3 ACOT9 FURIN COX17 KBTBD2 SORBS2 ADGRG2
DES RCBTB2 CRYAB LYST PTGIS SDCBP COCH KLHL21 CEACAM6 SNX11 BASP1 S100A9 BMP4 DNAJB6 CREBL2 IRF2 QPRT FOXO4 RTN2 OSBPL2 MSMO1 IFITM1 DNAJB4 SQLE KYNU
TXNRD1 HTATIP2 DEGS1 MMP9 TUBA4A UBR2 ATP9A SLC7A7 TLN1 SAMSN1 DKK1 SEC24A HMGCS1 PLA2G4A GABARAPL1 SLC39A8 CSGALNACT1 RIN2 ME1 HMGN3 SERPING1 CLN3 KRT23 KIF2C CEMIP2
PRAME CERK PCOLCE2 PLXNC1 DNAJB2 PERP NCOA2 DMXL2 DEPP1 SLPI AQP1 XCL1 GLRX TBC1D8 SLCO4A1 KDELR3 CTSZ IRS2 RABGAP1L HMGCR AKR1C2 FTH1 QPCT ADM IDI1
SUCO GNG11 P3H2 LTF ANGPT1 TCTA HSPH1 KANK1 HSPA1A ACSL1 DNAJA1 CFD FAM114A1 SLC12A2 ZBED1 ATF5 DUSP5 SACM1L AUTS2 TRIM29 LYPD3 CRNKL1 LXN YPEL5 EBI3
AKR1C1 GTF2E2 CEBPD APOD CBLB BCL2A1 AMIGO2 ARID4B STAT4 TNFSF10 TFPI RAB8A INSIG1 CTNND1 CRISP3 ATP1B1 FABP4 S100P FSCN1 ARID5A NPC1 FADS1 STC1 CCL20 CDS2
CAV1 RGS2 CD55 DBI GLS CXCL13 LSS ITSN2 BAZ2B PFKFB3 AZGP1 NOTCH1 CCL2 CXCL5 MX2 NQO2 SRC CSF2RB APMAP ANXA1 NRIP3 CLU
